CRCGN009_HEPG2_24H:A21
Homo sapiens, Harmonizome dataset Carcinogenome Chemical Perturbation Carcinogenicity Signatures

methyl parathion 10.0 um perturbation at 24 h in HEPG2 (Carcinogenome)

Set type: small molecule perturbation
Association: gene-small molecule perturbation associations by differential expression of gene following small molecule perturbation
Measurement: gene expression by L1000 assay

Increased expression (23):
UBQLN2, ABCC5, EAPP, TIAM1, MYLK, LPAR2, INPP4B, ALDOC, ANO1, DYNLT3, PPARG, RPL39L, GFOD1, KCNK1, HLA-DMA, GPATCH8, C2CD5, GATA3, IDE, NOSIP, RAB11FIP1, DCUN1D4, NUDT9

Decreased expression (23):
- LDHD (lactate dehydrogenase D)
- HERPUD1 (homocysteine inducible ER protein with ubiquitin like domain 1)
- HSD17B11 (hydroxysteroid 17-beta dehydrogenase 11)
- CASP7 (caspase 7)
- GNAS (GNAS complex locus)
- DNTTIP2 (deoxynucleotidyltransferase terminal interacting protein 2)
- PCNA (proliferating cell nuclear antigen)
- ZMIZ1 (zinc finger MIZ-type containing 1)
- TLE1 (TLE family member 1, transcriptional corepressor)
- RFC2 (replication factor C subunit 2)
- LOC124907782 (dual specificity protein phosphatase 22)
- HMG20B (high mobility group 20B)
- CCNB1 (cyclin B1)
- SUPV3L1 (Suv3 like RNA helicase)
- GRB7 (growth factor receptor bound protein 7)
- IFRD2 (interferon related developmental regulator 2)
- TMEM115 (transmembrane protein 115)
- PRPF4 (pre-mRNA splicing tri-snRNP complex factor PRPF4)
- PDE6A (phosphodiesterase 6A)
- EGF (epidermal growth factor)
- SLC7A5 (solute carrier family 7 member 5)
- ACTR8 (actin related protein 8)
- STAP1 (signal transducing adaptor family member 1)
